Organism: Homo sapiens
Source: CM4AI KOLF21J CRISPRi Gene Perturbation Atlas, Harmonizome

Up-regulated genes (226):
ABCA8, ABCD1, ABRA, ADH1C, AGPS, AKR1C2, ALDH1A1, ALDH1L1, ALX4, AMHR2, AMN, ANGPTL5, ANGPTL6, ANKRD65, APOBEC3G, ATP6V0A2, B4GALNT2, BEAN1, BHLHA15, BTBD19, BTBD7, BTG4, C1orf35, C2orf68, C2orf76,
C3orf22, C8orf48, CARD18, CBLN2, CCNI2, CD160, CD79A, CDH19, CDSN, CES4A, CFAP157, CHIT1, CIB4, CIMAP1D, CLDN22, CLEC3A, CLIC6, CLIP4, CLNK, CLRN2, CMTM2, COL11A2, CSAG3, CTAGE9, CTRL,
CXCL16, CXCL17, CYP4F8, DBH, DDX20, DLK2, DNAAF6, DNAJB11, DYM, EBI3, EDN3, EFCAB11, EIF5A, ERVW-1, EXOSC4, F2, FABP4, FABP9, FAM209A, FAM9C, FCN3, FKBP1C, FNDC1, FNDC8, FOLH1,
FOXD1, FRG2C, FRMD6, FYCO1, GBX1, GFI1B, GH1, GIPC1, GJA9, GLT6D1, GNAQ, GNLY, GOLGA6B, GOLGA8T, GPR83, HASPIN, HCRT, HES7, HGF, HIGD2A, HSD11B2, HSD3B7, ITGA8, KCNK18, KCNU1,
KCTD20, KIAA0825, KISS1, KLHL33, KLK15, KLLN, KRT86, L3MBTL2, LBHD2, LCN15, LGALS4, LGALS9, LHX5, LMAN1L, LOC124906892, LOX, LRRK2, LVRN, LY6G5C, LYSMD4, MAB21L3, MAGED4, MCHR1, MDFIC2, MEP1B,
MIS12, MRC2, MYO7B, NAF1, NAT16, NECTIN4, NFILZ, NLRP14, NOX1, NPAP1, NPR3, NUDT18, OGFOD1, OR2A5, OR51B5, OR52K1, OR6J1, PAX3, PCDHB13, PCDHGA4, PCDHGB4, PCK2, PDCD1LG2, PGA5, PHYHIPL,
POLI, PRG2, PRMT1, PROP1, PRRT1, PRTN3, PTGS2, PTH1R, PTH2, PTPN22, QRFP, RAB40AL, RBMS3, RHEX, RHOXF2, RPL11, RPL23A, RPL26, RPL28, RPL29, RPL39, RPL7, RPL8, RPS15, RPS18,
RPS27A, RPS4X, SAMD4A, SAR1B, SCGB2A1, SCN10A, SCPPPQ1, SEC63, SERTM1, SGK2, SHISA8, SLC22A10, SLC28A3, SLC46A3, SLC51B, SMIM45, SMPD3, SP5, SPATS1, SPEM1, SPMAP1, SPNS3, ST18, ST6GALNAC2, STMND1,
STYX, STYXL2, SUSD2, TAGAP, TBC1D10C, TDRD10, TEX15, TEX46, TMA7B, TMEM132C, TMEM132D, TMEM238L, TMEM71, TMPPE, TMPRSS11A, TMPRSS11F, TPPP, TPT1, TRAF3IP3, TRHR, UTP6, VAV1, VSIR, ZMYND15, ZNF281,
ZNF705D

Silenced gene: TBPL1
